Gene set: LJP006 HEPG2 24H-AZD-7762-1.11
Species: Homo sapiens
Database: Enrichr library LINCS L1000 Chem Pert
Set type: genes differentially expressed after treatment with a drug or compound
Resource: https://clue.io/

Up-regulated or higher (34):
MAFF, PDCD4, LITAF, SLC26A2, MAF, PBX3, GABARAPL1, JUNB, DST, PALLD, CA12, FZD7, RSRP1, IGFBP3, ZMAT3, MPPED2, KLF9, FABP4, SERPINE1, LRP10, CDKN1A, GADD45A, ATP1B1, PLCB4, BHLHE41,
SGCB, SQOR, COL4A5, TWF2, C2CD2, BTG2, SH3BGRL, BASP1, HP

Down-regulated or lower (37):
TSPYL5 DDC TMEM176B RPS11 LYZ CDCA4 UBR7 JADE2 MAN1A1 S100A7 TSPAN13 TMEM97 TMEM176A NETO2 SPTSSA ELOVL2 GINS1 RFC3 KRT19 POLE2 PSMG1 IL1R1 DPYSL2 TFPI2 EREG
RRM2 NRIP1 BACE2 RPIA EIF5A TIMM9 CCNA2 CDC25A JPT1 NFIB DCK CEACAM6
